Gene list: CRCGN012_HEPG2_24H:F19
Species: Homo sapiens
Database: Harmonizome dataset Carcinogenome Chemical Perturbation Carcinogenicity Signatures
Description: c.i. acid red 114 40.2 um perturbation at 24 h in HEPG2 (Carcinogenome)
Set type: small molecule perturbation
Association: gene-small molecule perturbation associations by differential expression of gene following small molecule perturbation
Measurement: gene expression by L1000 assay

Increased expression (51):
- ALDOC (aldolase, fructose-bisphosphate C)
- PPARG (peroxisome proliferator activated receptor gamma)
- CSK (C-terminal Src kinase)
- SUV39H1 (SUV39H1 histone lysine methyltransferase)
- NUDT9 (nudix hydrolase 9)
- PNKP (polynucleotide kinase 3'-phosphatase)
- ANO1 (anoctamin 1)
- AMDHD2 (amidohydrolase domain containing 2)
- SNAP25 (synaptosome associated protein 25)
- NFIL3 (nuclear factor, interleukin 3 regulated)
- CDC45 (cell division cycle 45)
- TIMM22 (translocase of inner mitochondrial membrane 22)
- CCDC92 (coiled-coil domain containing 92)
- CXCL2 (C-X-C motif chemokine ligand 2)
- CBR3 (carbonyl reductase 3)
- HOXA10 (homeobox A10)
- TIAM1 (TIAM Rac1 associated GEF 1)
- INPP4B (inositol polyphosphate-4-phosphatase type II B)
- ADRB2 (adrenoceptor beta 2)
- P4HTM (prolyl 4-hydroxylase, transmembrane)
- LOC122526780 (uncharacterized LOC122526780)
- DDIT4 (DNA damage inducible transcript 4)
- MYLK (myosin light chain kinase)
- ADGRE5 (adhesion G protein-coupled receptor E5)
- PRKCH (protein kinase C eta)
- DYNLT3 (dynein light chain Tctex-type 3)
- RPL39L (ribosomal protein L39 like)
- PFKL (phosphofructokinase, liver type)
- CCL2 (C-C motif chemokine ligand 2)
- UFM1 (ubiquitin fold modifier 1)
- NOL3 (nucleolar protein 3)
- POLE2 (DNA polymerase epsilon 2, accessory subunit)
- FDFT1 (farnesyl-diphosphate farnesyltransferase 1)
- PRR15L (proline rich 15 like)
- HMGCR (3-hydroxy-3-methylglutaryl-CoA reductase)
- DNAJB2 (DnaJ heat shock protein family (Hsp40) member B2)
- GSTZ1 (glutathione S-transferase zeta 1)
- TRIB3 (tribbles pseudokinase 3)
- P4HA2 (prolyl 4-hydroxylase subunit alpha 2)
- TCTN1 (tectonic family member 1)
- LANCL2 (LanC like glutathione S-transferase 2)
- SOAT2 (sterol O-acyltransferase 2)
- MTERF3 (mitochondrial transcription termination factor 3)
- H2BC12 (H2B clustered histone 12)
- SMARCD2 (SWI/SNF related BAF chromatin remodeling complex subunit D2)
- NSDHL (NAD(P) dependent 3-beta-hydroxysteroid dehydrogenase NSDHL)
- ATP6AP1 (ATPase H+ transporting accessory protein 1)
- BNIP3L (BCL2 interacting protein 3 like)
- GRAMD4 (GRAM domain containing 4)
- ITGB2 (integrin subunit beta 2)
- NOSIP (nitric oxide synthase interacting protein)

Decreased expression (35):
- IARS2 (isoleucyl-tRNA synthetase 2, mitochondrial)
- RPN1 (ribophorin I)
- LDHD (lactate dehydrogenase D)
- CCNB2 (cyclin B2)
- SLC7A5 (solute carrier family 7 member 5)
- TP53BP2 (tumor protein p53 binding protein 2)
- CCDC86 (coiled-coil domain containing 86)
- DNAJA3 (DnaJ heat shock protein family (Hsp40) member A3)
- CDC20 (cell division cycle 20)
- HERPUD1 (homocysteine inducible ER protein with ubiquitin like domain 1)
- RPIA (ribose 5-phosphate isomerase A)
- NCK1 (NCK adaptor protein 1)
- ALDH7A1 (aldehyde dehydrogenase 7 family member A1)
- HACD3 (3-hydroxyacyl-CoA dehydratase 3)
- DSG2 (desmoglein 2)
- COPG1 (coat protein complex I subunit gamma 1)
- OXA1L (OXA1L mitochondrial inner membrane insertase)
- CD320 (CD320 molecule)
- PCCB (propionyl-CoA carboxylase subunit beta)
- PRPF4 (pre-mRNA splicing tri-snRNP complex factor PRPF4)
- CCNB1 (cyclin B1)
- MYCBP (MYC binding protein)
- DNAJA2 (DnaJ heat shock protein family (Hsp40) member A2)
- RTN3 (reticulon 3)
- TLE1 (TLE family member 1, transcriptional corepressor)
- YME1L1 (YME1 like 1 ATPase)
- CTSL (cathepsin L)
- RAI14 (retinoic acid induced 14)
- FBXO46 (F-box protein 46)
- TNFRSF17 (TNF receptor superfamily member 17)
- DMAP1 (DNA methyltransferase 1 associated protein 1)
- ERC2 (ELKS/RAB6-interacting/CAST family member 2)
- ARMC1 (armadillo repeat containing 1)
- RFC2 (replication factor C subunit 2)
- SNX11 (sorting nexin 11)
